GPR114 knockdown 96h A375
Homo sapiens, Enrichr library L1000 Kinase and GPCR Perturbations

Set type: genes differentially expressed after knockdown, knockout, mutation or overexpression of the named gene
Resource: https://clue.io/

Up-regulated or higher (300):
A4GALT A4GNT AAMP AANAT ACKR4 ACSL4 ACVR1B ACVRL1 ADAM5 ADAMTS6 ADCY9 APOBR APOL5 ASCL3 ATG2B ATP8B3 ATXN3 ATXN3L ATXN8OS BCL2L11 BLTP1 BPESC1 BTBD8 C14orf93 C5AR2
CCDC57 CCL27 CD207 CD84 CD93 CDC73 CEP41 CFAP68 CHD2 CHD4 CILK1 CLASP2 CLSPN CNGB3 CNNM1 COBL COL8A1 COPG2IT1 CSDE1 CSH1 CSH2 CSHL1 CSN3 CST5 CYP11B1
CYSLTR1 DAPK3 DELEC1 DIAPH2-AS1 DIAPH3 DKFZP434C153 DLGAP2 DNAH3 DNAJC28 DNAJC4 DNASE2B DNM2 DPP6 DRD2 DSCR4 DSPP E2F2 EDA EFNA2 EPM2A EPOR ERAL1 ERC1 ETV3 EYA3
FCGR2B FLAD1 FLJ21369 FMNL1 FNDC11 FRMD4B G6PC2 GABRA4 GABRB1 GABRQ GAGE1 GARNL3 GAS8-AS1 GCKR GHRHR GJA9 GLYR1 GNAT2 GNB3 GOLGA8G GP5 GPR3 GRIA4 GRID2 GRIP1
GRM3 H2AC18 H2BC21 H3C1 H3C12 H4C1 H4C4 HCG4B HECW1 HELZ HERC6 HIF1A HMHB1 HNRNPA3P1 HRH4 HS3ST3B1 HTR4 HTR7 ICOSLG IFNA14 IFNA16 IFNB1 IFT22 IGF2-AS IGHMBP2
IL1RAPL2 IL4R IMPG1 IQCH IRF3 KCNA1 KCNB1 KCNC1 KCNK15 KCNV2 KCTD15 KIAA1661 KIR2DS3 KIR3DL1 KMT2A KRTAP9-9 LCOR LILRA1 LINC00474 LINC00588 LINC00652 LMO7 LOC100093698 LOC100127886 LOC100130354
LOC100505960 LOC100507164 LOC257152 LOC51145 LOC729164 LPL LRRC40 LRRC41 LYRM9 LYSET MAML3 MAP3K20 MATR3 MBD1 METTL2B MGC13053 MICOS10P1 MIF MINDY2 MIR600HG MLNR MRE11 MRPL39 MS4A5 MTCL2
MTMR10 MTMR4 MYO3A NAG18 NEUROG3 NGDN NGRN NME6 NPHP1 NR6A1 NRG1 NSUN7 NXPH4 OGFOD3 OPRM1 OR11A1 OR1A2 OR2B6 OR2C1 OR2H1 OR2J2 OR2J3 OR2W1 OR7A10 OR7C1
P2RY6 PACS1 PAPPA2 PARVA PAX4 PCDH11X PCDHA6 PCDHB8 PDE12 PDE5A PDPR PEX5L PGAP6 PHIP PITPNM3 PLA2R1 PLVAP PMM2 POU3F4 PPBPP2 PPP2R3B PRDM5 PRL PRO2964 PSG11
PTGDR2 PTPRB PTTG2 PURG QTMAN RAB40A RAB6B RAD23A RAP1GDS1 RHO RNH1 RPL35 RPS28 RPS6 RUNX2 SARS2 SCN3B SCNN1D SEMA6A SIPA1L1 SLC14A2 SLC27A6 SLC6A5 SMAD5-AS1 SMIM2
SNX11 SOS2 SPRY1 SPTAN1 ST8SIA3 STAU1 STXBP5L SUGP2 TAAR2 TACR1 TAF13 TAS2R14 TAS2R16 TAS2R3 TAS2R8 TBX1 TBX5 TEX12 TEX13B TEX41 THAP9 THPO TIAL1 TMEM8B TMSB4Y
TNNI3K TRIM48 TRMT5 TRPC3 TRPM6 TTTY2 UEVLD VENTX VENTXP1 XAB2 XCR1 YIPF1 ZNF221 ZNF287 ZNF362 ZNF391 ZNF407 ZNF43 ZNF440 ZNF549 ZNF614 ZNF674 ZNF682 ZNF701 ZNF816

Down-regulated or lower (300):
CENPS, SF3B3, INHBA, BIRC5, ZDHHC24, MRPL40, NEK9, ELOVL1, CHAD, SLC7A7, DPAGT1, NUDT21, TRMO, GSTT1, RAB28, FKBP4, SSH1, MRPL13, CCNF, SGK1, NDUFAF3, PSMD7, SPTBN2, GPBP1L1, CRY2,
PDCD6, RAPGEFL1, C11orf58, EXT1, SPEF1, FUT5, PSRC1, NDUFAF1, DDB1, ZNF248, CEP85, GALNT1, PANK4, TIMP1, HPSE, CHAF1B, BMS1, GABRG3, SCGB2A1, ARIH2, PXDN, PLA2G4A, ACP1, SGCE, SKP1,
TNFRSF21, CRYGD, SDF2, ALOX12B, PSMB8, AIFM1, FABP2, TSKS, ERG28, CD40LG, RMND5A, ITGA10, GZMM, SLC25A6, BRMS1, PQBP1, CERS2, HSDL2, NOL8, TYW1, UBE2I, GRAP2, SLC37A4, ADM, ARFGAP2,
CALML4, BRD7, PAXIP1, FKBPL, B4GALT6, ERCC6L, SMPD1, TFDP1, SEMA5A, CHEK2, TCF25, COQ8A, RPL23, ATP5PO, TMEM186, GNA14, VPS54, ABCB9, CLN6, CLEC2B, ACTMAP, INTS5, CIAO3, RPP38, LPP,
ODR4, POLG2, PTPRF, BUB1, TRBC2, PTPN3, GPKOW, SIRAL2, SLC4A7, STX18, SH3BGRL3, RBP3, IER3IP1, DAG1, COPB2, CHRD, MLXIPL, RTN4, SAP30, PARP16, EXOSC2, REST, TARBP1, EXOSC7, ADH6,
THAP11, TIMM17A, CTRB2, LAP3, DFFA, SMAGP, MRPS11, SSNA1, HSBP1, TRPM8, SLC38A1, NRF1, KCNC4, LOC100129361, CAB39, SLC7A5, TUBB, CLTB, SND1-IT1, AMBRA1, RAB3A, APOL2, APOBEC2, MFN1, ANKRD1,
LPCAT3, LRP10, PTAFR, CCNJ, MIA2, CD46, CYB561D2, NAA35, SNAPC5, EMD, PUS1, CDKN1C, POLR2J4, SEC61A1, SCCPDH, CBLC, CNOT1, TMEM134, RPN1, SNX6, MBNL1, MAGT1, CDC14B, ATP2C1, TMEM156,
DNM1, SMURF1, PSMF1, OR7E36P, SGPP1, DTX2, PLD1, QDPR, NINJ2, MRPS33, MFAP2, ZDHHC7, OAZ1, DOLPP1, TMEM87A, PDHA1, IFT122, MAD2L1BP, INPPL1, MED6, ZEB1, SCIN, ASMTL, ZNF484, GOLGA2P5,
MALT1, KHDRBS1, CLTA, SLC38A2, FZR1, PF4V1, EEF1E1, RAD51AP1, FANCI, PRPSAP1, DLG1, EFHD2, POLR2B, ZNF629, NDUFS1, PSMB5, TUFM, TKFC, THADA, ATP12A, IL3, CASZ1, SQSTM1, DENND1B, SLC13A2,
NUP98, TBC1D10B, AURKB, ATOSB, SLC19A1, MTIF2, GMIP, HOXA5, F10, EXT2, CNIH3, PPARG, DENND2D, RNPEPL1, SPATA31C2, CTF1, LAX1, PLSCR4, RPL23AP53, TMF1, CMAS, MIOS, C10orf88, YPEL1, RHBDD3,
AMACR, RFTN1, CFAP44, ETNK2, LEPROTL1, LRCH4, RPL26L1, MAN2A2, PAM, NUP188, MED8, PTRH2, PHF2, YEATS2, CRYGC, PLSCR2, AMDHD2, TCEAL9, ARPC1B, CEBPZ, ASF1B, STK38, TMEM161A, HAUS4, RFC1,
PLEKHM1, TBCD, OLFML3, RPL13P5, CRLF3, DGUOK, NOSIP, IKZF4, PLIN2, KPNA3, RHEB, NPTX2, MGST2, UMPS, ALG5, ABCB8, PSMB10, E2F8, RTN2, LPCAT4, RREB1, SLCO1B3, CARHSP1, COL4A6, S100PBP
